Gene list: sulconazole-6652
Species: Homo sapiens
Database: Harmonizome dataset CMAP Signatures of Differentially Expressed Genes for Small Molecules
Set type: small molecule perturbation
Association: gene-small molecule associations by differential expression of gene following small molecule perturbation
Measurement: gene expression by microarray

Increased expression (99):
- NOX1 (NADPH oxidase 1)
- CD300A (CD300a molecule)
- RERE (arginine-glutamic acid dipeptide repeats)
- FGB (fibrinogen beta chain)
- RRAGD (Ras related GTP binding D)
- STRA6 (signaling receptor and transporter of retinol STRA6)
- SFTPA2 (surfactant protein A2)
- DNAJB5 (DnaJ heat shock protein family (Hsp40) member B5)
- RALGPS1 (Ral GEF with PH domain and SH3 binding motif 1)
- OAS1 (2'-5'-oligoadenylate synthetase 1)
- SNX13 (sorting nexin 13)
- SLC16A5 (solute carrier family 16 member 5)
- GH1 (growth hormone 1)
- AHSP (alpha hemoglobin stabilizing protein)
- PDE3B (phosphodiesterase 3B)
- NPY (neuropeptide Y)
- NEK9 (NIMA related kinase 9)
- PDE11A (phosphodiesterase 11A)
- CDHR2 (cadherin related family member 2)
- UBXN1 (UBX domain protein 1)
- TCP11L1 (t-complex 11 like 1)
- DNAI2 (dynein axonemal intermediate chain 2)
- RASAL2 (RAS protein activator like 2)
- ALDH6A1 (aldehyde dehydrogenase 6 family member A1)
- POU1F1 (POU class 1 homeobox 1)
- CNPY4 (canopy FGF signaling regulator 4)
- SLC66A1 (solute carrier family 66 member 1)
- DTNA (dystrobrevin alpha)
- SPATA6 (spermatogenesis associated 6)
- ANK2 (ankyrin 2)
- CEP135 (centrosomal protein 135)
- HOXC5 (homeobox C5)
- ENPEP (glutamyl aminopeptidase)
- AKR1C2 (aldo-keto reductase family 1 member C2)
- LRRK1 (leucine rich repeat kinase 1)
- DIAPH2-AS1 (DIAPH2 antisense RNA 1)
- CCDC102B (coiled-coil domain containing 102B)
- EHD2 (EH domain containing 2)
- SLC34A2 (solute carrier family 34 member 2)
- CRTAC1 (cartilage acidic protein 1)
- KCND3 (potassium voltage-gated channel subfamily D member 3)
- HPSE2 (heparanase 2 (inactive))
- LY9 (lymphocyte antigen 9)
- KLRC4 (killer cell lectin like receptor C4)
- INPP5J (inositol polyphosphate-5-phosphatase J)
- HROB (homologous recombination factor with OB-fold)
- DICER1 (dicer 1, ribonuclease III)
- PDE4DIP (phosphodiesterase 4D interacting protein)
- POU6F1 (POU class 6 homeobox 1)
- DCTN1 (dynactin subunit 1)
- BICD1 (BICD cargo adaptor 1)
- ATXN2L (ataxin 2 like)
- PBX2 (PBX homeobox 2)
- SPOCK3 (SPARC (osteonectin), cwcv and kazal like domains proteoglycan 3)
- HPX (hemopexin)
- CRYBG2 (crystallin beta-gamma domain containing 2)
- GULP1 (GULP PTB domain containing engulfment adaptor 1)
- ANGEL2 (angel homolog 2)
- PMS2P3 (PMS1 homolog 2, mismatch repair system component pseudogene 3)
- TUBB7P (tubulin beta 7 pseudogene)
- B9D1 (B9 domain containing 1)
- CNR2 (cannabinoid receptor 2)
- H6PD (hexose-6-phosphate dehydrogenase/glucose 1-dehydrogenase)
- RARG (retinoic acid receptor gamma)
- OSGIN1 (oxidative stress induced growth inhibitor 1)
- FRMPD1 (FERM and PDZ domain containing 1)
- HTR7 (5-hydroxytryptamine receptor 7)
- RAPGEFL1 (Rap guanine nucleotide exchange factor like 1)
- CFP (complement factor properdin)
- ANGPT4 (angiopoietin 4)
- MUC5AC (mucin 5AC, oligomeric mucus/gel-forming)
- REC8 (REC8 meiotic cohesin complex component)
- LCOR (ligand dependent nuclear receptor corepressor)
- POFUT1 (protein O-fucosyltransferase 1)
- CDK13 (cyclin dependent kinase 13)
- LOC1720
- GNMT (glycine N-methyltransferase)
- IGF1R (insulin like growth factor 1 receptor)
- NCOR2 (nuclear receptor corepressor 2)
- KCNAB1 (potassium voltage-gated channel subfamily A regulatory beta subunit 1)
- IFI44 (interferon induced protein 44)
- NPRL2 (NPR2 like, GATOR1 complex subunit)
- DGCR5 (DiGeorge syndrome critical region gene 5)
- ZNF155 (zinc finger protein 155)
- PVR (PVR cell adhesion molecule)
- OASL (2'-5'-oligoadenylate synthetase like)
- PDE4B (phosphodiesterase 4B)
- KIR2DL4 (killer cell immunoglobulin like receptor, two Ig domains and long cytoplasmic tail 4)
- HCFC1 (host cell factor C1)
- SNCA (synuclein alpha)
- PCDHB17P (protocadherin beta 17 pseudogene)
- CYP2D6 (cytochrome P450 family 2 subfamily D member 6 (gene/pseudogene))
- RUNX1 (RUNX family transcription factor 1)
- FLT3LG (fms related receptor tyrosine kinase 3 ligand)
- FAM13C (family with sequence similarity 13 member C)
- CADM3 (cell adhesion molecule 3)
- MTSS1 (MTSS I-BAR domain containing 1)
- PSG11 (pregnancy specific beta-1-glycoprotein 11)
- KLF12 (KLF transcription factor 12)

Decreased expression (99):
HDAC7, DTX2, MNX1, ZNF214, SPEG, NUP62CL, XRCC3, CLIC3, ZNF480, MAP3K2, CCDC106, IREB2, VASH2, VPS33A, GNA13, RAB23, ARHGEF16, STAC, GRWD1, APPL1, SCEL, KCTD20, TIMM50, AFAP1, GCNT2,
CHST10, GPC3, TRAPPC13, CBX4, PRR7, SLC20A2, WDR25, EDIL3, FKBPL, GRPR, GLS2, FCHSD2, PRB3, NOL6, ZNF606, LIG4, MXD3, RNF126P1, RRAGB, ZNF768, MANEA, GLT8D2, USP32, TBXAS1, NKX3-2,
HSF2BP, SMPDL3B, DCAF17, YY2, SLC5A5, LRP3, R3HCC1L, ZNF76, HOXA1, ANKFY1, NPIPB15, DEF6, MFSD11, NOD1, SEC61A2, SLC9A8, EVPL, CATSPERZ, LMNB1, EPPK1, TMEM121, STAG3, PLA1A, KIAA0319L, GSTT1,
FBRS, IRAK4, CABYR, POLR1F, CD82, BTBD8, GMPR, MILR1, SLC12A9, STK16, IKZF5, ZNF197, FAT4, SLC44A1, MOCS3, USP5, ZNF141, RUSC2, NBEAL2, CEP131, SULT1B1, KATNBL1, APBB3, ALPK1
